Gene list: LJP006 SKBR3 3H-geldanamycin-3.33
Species: Homo sapiens
Database: Enrichr library LINCS L1000 Chem Pert
Set type: genes differentially expressed after treatment with a drug or compound
Resource: https://clue.io/

Up-regulated or higher (41):
SLC5A3, CDKN1B, FABP7, TSPYL5, SYNM, ITM2C, LYN, WASHC4, HSPA6, HSPA1A, PHLDA1, PSMD10, FOSL2, HSPD1, DDIT3, HSP90B1, HSPB1, TFAP2C, HERPUD1, HSPA8, BAG3, SLC2A10, HSPA5, DNAJB1, GLRX,
MSLN, DDIT4, DLK1, DNAJB9, FBXO11, MT1X, IGF2BP3, ACSL3, EDEM1, PCGF2, HSPE1, SYT1, HSPH1, SPAG16, STXBP2, SAT1

Down-regulated or lower (25):
ADAM28, ARHGDIA, BMP2, BTBD3, CBR3, CCL19, CEACAM6, COMP, GAL, HES1, HLA-DQB1, ID1, IER3, IFRD2, IGHM, KRT17, LTF, MMP9, PTGDS, PTGS2, SCGB2A2, TOX3, TTC39A, VCAM1, ZEB2
